Organism: Homo sapiens
Source: Enrichr library Gene Perturbations from GEO
Set type: genes differentially expressed after knockdown, knockout, mutation or overexpression of the named gene
Resource: http://www.ncbi.nlm.nih.gov/geo/

Up-regulated or higher (234):
ACLY, ACTG1, ADSL, AHCY, ALYREF, ANAPC11, APRT, ARF5, ARL6IP1, ARRDC4, ASNS, ASS1, ATF4, ATP5MC1, ATP5MK, ATP5PB, ATP6V0B, BATF3, BEX1, BOLA3, BYSL, C1QBP, CA2, CAMLG, CBX1,
CCDC47, CCNDBP1, CHCHD2, CHCHD4, CIAO2A, CMPK1, CNIH1, CSRP2, DANCR, DCTPP1, DDIT4, DDOST, DDX39A, DEK, DHX33, DNMT1, ECI1, EEF1A1, EEF1A1P9, EEF1AKMT1, EEF1B2, EEF1D, EEF1G, EIF1, EIF2B3,
EIF2S2, EIF3K, EIF4A2, EIF4EBP1, EIF5A, EIF6, ELL3, EMC6, ENOPH1, EXOSC5, FAM216A, FAU, FBL, GARS1, GLA, GMNN, GOLGA7, GTF3A, H2AZ1, H2BC6, H3P6, HDHD2, HERC2P9, HERPUD1, HES4,
HIGD2A, HLA-B, HLA-C, HMGCR, HMGN1, HMGN2, HMGN3, HMMR, HNRNPA1L2, HNRNPAB, IARS1, IDI1, IMP4, INSIG1, KARS1, KIAA0894, KIF5B, KISS1R, LDHB, LOC728825, LSM7, LYPLA1, MAGOH, MAPRE1, MDH2,
MICOS13, MIF, MORF4L1, MRPL3, MRPL33, MRPL39, MRPS24, MT-CO1, MT-CO2, MT-ND3, MT-ND4, MZT2A, NAA10, NAA20, NACA, NACA4P, NBPF15, NBPF9, NDRG1, NDUFA8, NDUFAB1, NDUFC2, NDUFS6, NEDD8, NEFL,
NGRN, NICOL1, NME1-NME2, NPM1, NPM3, NT5C3B, PABPC1, PAFAH1B3, PAK1IP1, PDHB, PDHX, PEBP1, PGAM1, PHGDH, PIM3, PLS3, PM20D2, POLE3, POLR2G, POLR2H, PPIB, PPP1CC, PRMT1, PRR34-AS1, PSAT1,
PSMB1, PSMG3, PTGES3, PTMAP5, RABAC1, RABGGTB, RAC1, RBBP7, RCC2, RPL13AP6, RPL14, RPL18AP3, RPL19, RPL23A, RPL27, RPL27A, RPL35A, RPL41, RPL5, RPL6, RPL7, RPL7A, RPL9, RPLP1, RPP25L,
RPS12, RPS15, RPS16, RPS18, RPS19, RPS19BP1, RPS21, RPS24, RPS27, RPS5, RPS8, RPSA, RSL24D1, SAPCD2, SAT1, SCO2, SDF2L1, SEPHS2, SHISA2, SKP1, SLC25A6, SLC35G2, SLIRP, SNRPB, SNRPF,
SNRPG, SNX3, SRP9, SRSF2, ST13, STK26, STMN3, STRA13, STUB1, SUB1, TIMM10, TMA7, TMEM123, TMEM135, TMEM14C, TMEM203, TMEM41B, TMEM97, TMSB10, TOMM7, TPT1, TSC22D3, TUBA1C, TXNDC5, UBC,
UFC1, UFD1, UQCRFS1, VCF1, VDAC1, XPOT, YARS1, ZCCHC12, ZNF711

Down-regulated or lower (366):
PHF6, ISOC1, COQ5, CYB5R3, PCNA, PRDX1, SSR4, SNRPD1, MRPS21, COPZ1, BRK1, BUB3, ADI1, CBFB, SEPTIN2, GTF2H3, TMED2, SRSF7, PFN1, SSR1, RPS3, DDX5, UXT, PPIP5K2, ITGAV,
RNASEH2A, NDUFV2, HSD17B10, HLTF, PABPC3, ABRACL, RPL36, HNRNPF, NUP43, KIFBP, HOXC6, STARD7, GAS5, RCN2, SMIM15, TSPYL1, CS, CORO1C, OLA1, RPS2, SOX4, TARS1, LOC729680, RPL13A, ANXA2,
RAD51AP1, FEN1, SPC25, ZNG1F, MEA1, FOXC1, GNL3, FBXO21, GSTO1, DONSON, FHL1, BASP1, LIN28B, GLO1, COX6C, TCP1, GINS1, ADD3, USP16, COPB1, SLAIN1, ANXA5, SERINC1, ADM, PDCD10,
UBE2E1, RPS27A, DIMT1, OMA1, YBX1, TXNDC12, FKBP3, ATP5F1E, MYH10, MRFAP1, HDAC1, TMEM263, MMADHC, IMPDH2, CSDE1, C12orf57, SOD1, FTO, TRIAP1, SELENOK, PWP1, YES1, EIF3E, TTK, RAP1B,
KPNA2, TOMM6, ANLN, COPS5, NCAPG, RUMY4, TDP2, EBPL, MYL6, RRM1, ATP5PF, MTHFD1, PBK, HNRNPH3, NONO, DDX18, SRSF11, NDUFB11, RPL3, EIF2B1, PDIA6, RRAGA, EEF2, ACYP1, ZIC2,
POM121C, TMX1, RNASEK, WBP11, ERH, PSMA6, VRK1, RBBP8, NOP10, CTR9, MINPP1, DCK, RSAD1, MYL6B, JUN, RPA3, PRIM1, RPS25, DEGS1, HOXA5, LASP1, PAN3, CKS2, QARS, APEX1,
CCNG1, RAP2C, RPS14P3, SNRNP40, PITPNB, PSMD4, RPS9, DTD1, MRPL13, NOTCH2, CAPZA1, EIF3H, HPRT1, TAGLN2, DDX47, BACC1, PTTG1IP, ATP5ME, DHX16, RPL31, ROBO1, GNG5, EIF4H, PTP4A2, SLC38A2,
HSD17B4, NAP1L1, HDGF, NDUFA12, UHRF1, RPS29, RAI14, CPSF3, ACADM, EIF2A, TMEM167A, CETN3, CLIC1, VOPP1, LAPTM4A, DYNLL1, GPX4, PPP1R15B, ENAH, SNX10, NDUFA1, NPC2, POP5, EIF3M, WAC-AS1,
NOP58, BUD23, MBTPS2, BEX3, TSLIG3B, GGH, EI24, DBI, OSBPL9, SBDS, ITGB3BP, TYMS, IMPA1, OAT, CHCHD1, SKA2, RPL13, NDUFS2, MPLKIP, GPI, ANXA7, TCERG1, UBA52, STARD3NL, ATP6V1F,
NUDT19, AURKA, MAGT1, GNG12, CDCA4, PSMB3, GMFB, NIPSNAP3A, ANP32A, PRKDC, SPCS1, UQCRB, MAT2B, QPCT, SARNP, PSMG1, ERP29, CNBP, PCNP, AATF, COX6B1, MTR, MCM7, MICU2, NAA50,
HSP90AA1, KTN1, HSPE1, TOP2B, COX4I1, TMEM69, ACTB, PARP1, FAM217B, HNRNPC, PAICS, HAT1, HOXA10, LUZP6, EIF4G1, GPX1, SEC11A, RPL29, SERBP1, PSMA4, RPL7L1, YWHAZ, FAM177A1, COCH, RPS26,
SMC4, TIMCC, NPTN, HACD3, SMG8, WDR82, SRSF9, ITM2B, CD63, CKB, LMNB1, COX7B, MTX1, DPM1, CAV2, SRP19, BZW1, PHB2, COX7A2, H4C3, RAB13, ERGIC2, YME1L1, ALG6, SETP4,
CFL2, LAMTOR5, CDKN2C, DRG1, AP3D1, COPS8, UBE2E3, CYC1, FTL, CTPS1, BTBD1, TXN, RPL26, LSM1, SEC23B, EAF1, PPT1, XIST, SF3B6, SF3B5, RPL36AL, RRP1B, PPIC, CSTB, RBM3,
RPS13, COX5A, FAIM, HSPA1B, DYNLT1, PUM1, KIF20A, LCMT1, TMEM106C, POLR2I, MAP3K21, ACBD3, CSNK2B, GSPT1, ATOX1, RACGAP1, CCT3, TOMM5, ARCN1, HSBP1, CNOT6, TUBB2B, RPL8, EIF3L, KPNA3,
ACTL6A, DAD1, LAMTOR1, TUBB, GJA1, RRM2, ADIPOR1, BTG3, C15orf61, UBLCP1, ALG8, TRIP13, TMBIM6, NOSIP, CTNNAL1, RBX1

Gene set: FTO KD human GSE33870 sample 2335
Study: GSE33870
